Set: LJP006 SKBR3 3H-withaferin-a-0.37
Species: Homo sapiens
Database: Enrichr library LINCS L1000 Chem Pert
Set type: genes differentially expressed after treatment with a drug or compound
Resource: https://clue.io/

Up-regulated or higher (26):
HTATIP2 RND3 KLHL21 DNAJB1 HSPA1A BAG3 HSPH1 HSPA2 MARCKS HSPA6 C1QB DRC9 EIF1AY ARMCX3 IL1RN TOX3 MEIS2 VTCN1 DDX3Y CLU SFRP1 SGK1 HMOX1 ADM SERPINA3
RPS4Y1

Down-regulated or lower (28):
ABCC3, ACP6, AMIGO2, DCN, EREG, F13A1, FABP4, FAS, FCER1A, FHL1, FXYD5, G0S2, ID1, IGKV4-1, IGL, IGLJ3, JADE2, LCN2, MAP1B, MET, MYBPC1, PCSK1N, PLAT, S100A7, SORL1,
TLR4, TPBG, XIST
